Gene set: CANT1
Species: Homo sapiens
Database: Harmonizome dataset LINCS L1000 CMAP CRISPR Knockout Consensus Signatures
Description: calcium activated nucleotidase 1. This protein encoded by this gene belongs to the apyrase family. It functions as a calcium-dependent nucleotidase with a preference for UDP. Mutations in this gene are associated with Desbuquois dysplasia with hand anomalies. Alternatively spliced transcript variants have been noted for this gene.[provided by RefSeq, Mar 2010] (NCBI Entrez Gene Database, 124583)
Link: https://ncbi.nlm.nih.gov/gene/124583
Set type: gene perturbation
Association: gene-gene associations by differential expression of gene A following perturbation of gene B
Measurement: gene expression by L1000 assay

Increased expression (250):
AKR1C3, KYNU, TMT1A, S100A8, SLPI, AKR1C2, KRT7, AKR1C1, C3, TUBB6, KRT17, AQP3, BASP1, CRISP3, S100A2, PPL, SDC1, CYBA, FGFR3, TACSTD2, NXN, FOLR1, HTRA1, PTGS2, ASPH,
COL4A5, FCER1A, OPN3, KRT13, KRT5, DHCR24, GOLGA8A, PLXNC1, PRDX2, SERPINA1, NVL, GPX3, CLCA2, TGM2, LAPTM4B, IMPA2, OLFM1, RBPMS, S100A4, CLU, IL7R, RXRA, AKR1B10, TAX1BP3, FGG,
CADM1, WNT5A, EPHX1, CRYAB, H2AZ2, AFP, VAMP8, CXCL9, PERP, CCN5, LTF, NPTXR, CP, OBSL1, BID, IGF2BP3, JCHAIN, TNNC1, NPTX2, ZFP36L2, L1CAM, PITX1, FBLN1, GSTP1, NNMT,
HSD17B2, PYCARD, KAZN, UCP2, LIMCH1, HACD1, TFAP2C, TLE5, SFRP1, AHR, PIK3CB, KRT6A, FTH1, PPP1R3C, MTCL1, SCAND1, KCNJ15, IDO1, PPP1R2, FBXO11, BICC1, NTRK2, CFB, HMG20B, LOX,
MYBL1, FOXF2, RHOD, NT5DC2, CPVL, TMEM45A, HK2, DHRS2, S100A7, RRS1, APOBEC3B, PDZK1IP1, NELL2, SOWAHC, UST, GALNT2, CSTA, GALNT14, SGK1, PIP4K2A, CTNND1, HCFC1R1, S100A9, SYNC, LITAF,
CFH, RUNX3, UBP1, BAG1, ANXA4, PHACTR2, CLTB, ZNF451, HMGN3, ABLIM1, GAL, SFTPD, TXNDC9, ALDOA, IL6, FOXM1, SLC6A8, REEP1, PHF10, MYOT, AKR1B1, RAB29, PRODH, SLC25A1, GTSE1,
KIAA0513, TUBA4A, RERE, KRT6B, GABRE, OSBPL3, TEAD4, FHL1, GSDME, CD40, PDLIM7, LGALS2, G6PD, CHRDL1, PPP1R1A, PTP4A2, SEPHS1, AHSG, PRKCI, SLCO4A1, AGRN, KIAA0930, CXADR, IFITM1, GTPBP1,
TNNT1, ITGAE, PSPH, DEAF1, GALE, IPO13, TP63, EHBP1, MPHOSPH6, BTBD2, PSCA, GSTM3, CNBP, ATP6V0E2, SLC30A1, SRD5A1, TCF7L1, APOB, MMP7, TFRC, ABHD14A, TNNI2, ZNF395, FABP4, EPAS1,
COL4A6, EHHADH, PI3, TXNIP, CAB39, TULP4, ID1, TST, TTLL12, ADARB1, HACD2, MREG, MBL2, HSPA14, CDCP1, CCL2, TPD52L1, FAM162A, APOL1, GCLC, LAMA5, SRM, SHROOM2, KLHDC3, TRA2B,
GPC3, VEGFB, ADCY9, TLN1, LY6E, POLR2E, RAB5IF, CTSC, GCHFR, HDDC2, CD74, EHBP1L1, CPS1, NRGN, ST6GAL1, RAB21, GPRC5A, IDI1, CD55, CBX7, FAM86B1, EPS8L2, SEMA3C, PLA2G4A, SEMA3B

Decreased expression (250):
CANT1, IFI27, SLC12A2, MX1, IGFBP2, ALDH1A3, IFI6, TFF3, TUBB2B, AGR2, OAS2, ISG15, ASCL1, ACTA2, IFI44L, AZGP1, LGR5, EFNB2, NT5E, WASHC4, KLK10, ABCG1, NFAT5, AP2B1, CEACAM5,
RAMP1, CEACAM1, TSPAN5, AREG, HAL, TSPAN8, ALDH1A2, VAV3, HERC5, LRRN3, TOM1L1, HLA-DQA1, XAF1, RSAD2, FRMD4B, TOX3, IL17RB, PCTP, IFI44, JPT1, MME, IFIT1, CNN3, GIMAP4, REG3A,
CHRNA3, HSPA1A, GARS1, EPHB3, USP18, MAGED2, KCTD12, ADGRF5, ADGRL2, CXCR4, ISL1, CD99, ATP10B, FGFR1, OAS1, HSP90B1, ABHD2, COL3A1, CALCOCO2, MYB, STEAP1, DNM1L, MPPED2, ELOVL5, MUC2,
OASL, CEACAM6, MSX1, TMPRSS2, SPRY1, TCN1, EGR1, TYMS, OAS3, PRPF4, GOLM1, NID1, AMIGO2, PCDH9, MTUS1, GSDMB, ZNF22, NFATC3, FAR2, SOX9, CCNA2, SPARC, AKAP12, GAB2, ANO1,
MX2, CTH, CEMIP, POSTN, CCL14, IFIT3, LGALS3BP, RAPGEF5, KLK11, NBPF10, ERG, ARG2, TARP, HOXB6, CCNG2, ACOX1, PCNA, LEF1, TUBB2A, ENGASE, UCHL1, CDK5RAP3, SMG8, MYO1B, NEK7,
PCK1, TFPI2, GAPDH, PRAME, SPAG9, P4HB, KLHL9, UBE2H, ENPP2, WSB1, ZBTB10, THBS4, HOXB2, RGL1, KLK3, FNBP1L, RTCA, XBP1, DHX40, LAMA4, MAB21L2, RCAN1, C3AR1, PCLAF, PMAIP1,
NUPR1, PDE4B, DRC9, CPT1A, CLDND1, SPRY2, WLS, IFIT2, PTPRN2, MDK, F13A1, RNF14, AOC1, PRPH, CCL18, CDC42EP4, WDR45B, SAMD9, MYO6, CDH17, CLCA1, ESF1, DNAJC10, CCND2, MPP1,
TREM1, IFIH1, MAGED1, PEG3, LGALS4, TTC17, BMP4, ARHGEF6, NAT1, RELB, TMSB15A, SYNRG, CXCL3, UFL1, CCN2, RIGI, HLX, SLC16A1, HSD11B2, SELENOP, GLO1, FSTL1, MAPRE2, CLDN3, CCL4,
PHB1, DEPP1, PHLDA1, MEOX2, NEAT1, PAGE4, DDX60, SMURF2, RGS4, CPM, SYBU, AMZ2, C1QTNF3, TESC, SGCB, KLHL24, KIF3A, GRAMD1C, GCNT3, PCCA, TRIB3, HAPLN1, SLC38A10, CERS6, HSPA5,
IFI35, CCND1, ADA, ARID4A, PLA1A, ERGIC2, SKIC3, LGALS8, MBNL2, LRRC37A3, TTC39A, FGF1, POF1B, TCF12, CLDN4, PRRC1, COPA, TNFRSF10B, FRZB, IRF7, IL13RA2, CFTR, SEMA5A, GUSBP3, HSP90AA1
